Organism: Homo sapiens
Source: Harmonizome dataset LINCS L1000 CMAP Chemical Perturbation Consensus Signatures
Set type: small molecule perturbation
Association: gene-small molecule associations by differential expression of gene following small molecule perturbation
Measurement: gene expression by L1000 assay

Increased expression (70):
- NSDHL (NAD(P) dependent 3-beta-hydroxysteroid dehydrogenase NSDHL)
- FDPS (farnesyl diphosphate synthase)
- HSD17B7 (hydroxysteroid 17-beta dehydrogenase 7)
- INSIG1 (insulin induced gene 1)
- GLB1 (galactosidase beta 1)
- MSMO1 (methylsterol monooxygenase 1)
- ST20 (suppressor of tumorigenicity 20)
- CCL15 (C-C motif chemokine ligand 15)
- MVD (mevalonate diphosphate decarboxylase)
- CETN2 (centrin 2)
- CYP51A1 (cytochrome P450 family 51 subfamily A member 1)
- KIT (KIT proto-oncogene, receptor tyrosine kinase)
- HMGCS1 (3-hydroxy-3-methylglutaryl-CoA synthase 1)
- FADS1 (fatty acid desaturase 1)
- LSS (lanosterol synthase)
- RAPSN (receptor associated protein of the synapse)
- SEC14L4 (SEC14 like lipid binding 4)
- FDFT1 (farnesyl-diphosphate farnesyltransferase 1)
- UBFD1 (ubiquitin family domain containing 1)
- ITGA7 (integrin subunit alpha 7)
- ACAT2 (acetyl-CoA acetyltransferase 2)
- LDLR (low density lipoprotein receptor)
- PNPLA3 (patatin like domain 3, 1-acylglycerol-3-phosphate O-acyltransferase)
- DHCR7 (7-dehydrocholesterol reductase)
- TAP1 (transporter 1, ATP binding cassette subfamily B member)
- IKBKG (inhibitor of nuclear factor kappa B kinase regulatory subunit gamma)
- GLUL (glutamate-ammonia ligase)
- MICA (MHC class I polypeptide-related sequence A)
- NFKB2 (nuclear factor kappa B subunit 2)
- DRD3 (dopamine receptor D3)
- ANKEF1 (ankyrin repeat and EF-hand domain containing 1)
- EOLA1 (endothelium and lymphocyte associated ASCH domain 1)
- DHCR24 (24-dehydrocholesterol reductase)
- HNRNPL (heterogeneous nuclear ribonucleoprotein L)
- CCDC40 (coiled-coil domain 40 molecular ruler complex subunit)
- EOLA2 (endothelium and lymphocyte associated ASCH domain 2)
- CASP2 (caspase 2)
- MREG (melanoregulin)
- RCAN3 (regulator of calcineurin 3)
- ELOVL6 (ELOVL fatty acid elongase 6)
- JAK2 (Janus kinase 2)
- IDS (iduronate 2-sulfatase)
- MATN1 (matrilin 1)
- CES1 (carboxylesterase 1)
- FGG (fibrinogen gamma chain)
- CLCC1 (chloride channel CLIC like 1)
- PIR (pirin)
- STEEP1 (STING1 ER exit protein 1)
- PSPH (phosphoserine phosphatase)
- SQLE (squalene epoxidase)
- CSNK1G2 (casein kinase 1 gamma 2)
- TEX11 (testis expressed 11)
- DTNB (dystrobrevin beta)
- PAK1IP1 (PAK1 interacting protein 1)
- PCDHA5 (protocadherin alpha 5)
- CCZ1B (CCZ1B vacuolar protein trafficking and biogenesis associated)
- SPRED2 (sprouty related EVH1 domain containing 2)
- TCEA2 (transcription elongation factor A2)
- KLHL27 (kelch like family member 27)
- MPHOSPH8 (M-phase phosphoprotein 8)
- TPSAB1 (tryptase alpha/beta 1)
- IDI1 (isopentenyl-diphosphate delta isomerase 1)
- HEATR6 (HEAT repeat containing 6)
- CDK3 (cyclin dependent kinase 3)
- ASGR1 (asialoglycoprotein receptor 1)
- BIRC3 (baculoviral IAP repeat containing 3)
- TRIM38 (tripartite motif containing 38)
- ERG28 (ergosterol biosynthesis 28 homolog)
- HUS1 (HUS1 checkpoint clamp component)
- PITPNC1 (phosphatidylinositol transfer protein cytoplasmic 1)

Decreased expression (127):
- RPL22 (ribosomal protein L22)
- RPL19 (ribosomal protein L19)
- GNAS (GNAS complex locus)
- RPS24 (ribosomal protein S24)
- OR7A5 (olfactory receptor family 7 subfamily A member 5)
- RPL11 (ribosomal protein L11)
- NACA (nascent polypeptide associated complex subunit alpha)
- RPL32 (ribosomal protein L32)
- MRPS16 (mitochondrial ribosomal protein S16)
- RPS25 (ribosomal protein S25)
- RPL4 (ribosomal protein L4)
- TPT1 (tumor protein, translationally-controlled 1)
- SST (somatostatin)
- HSPD1 (heat shock protein family D (Hsp60) member 1)
- GFM1 (G elongation factor mitochondrial 1)
- RPL7 (ribosomal protein L7)
- UQCRB (ubiquinol-cytochrome c reductase binding protein)
- CASR (calcium sensing receptor)
- ORMDL2 (ORMDL sphingolipid biosynthesis regulator 2)
- RPL31 (ribosomal protein L31)
- RPL35A (ribosomal protein L35a)
- RPL26 (ribosomal protein L26)
- IFNA14 (interferon alpha 14)
- ACAA2 (acetyl-CoA acyltransferase 2)
- CELF3 (CUGBP Elav-like family member 3)
- MEP1B (meprin A subunit beta)
- PCSK1 (proprotein convertase subtilisin/kexin type 1)
- CA1 (carbonic anhydrase 1)
- OR12D3 (olfactory receptor family 12 subfamily D member 3)
- RPS10 (ribosomal protein S10)
- IAPP (islet amyloid polypeptide)
- APOL5 (apolipoprotein L5)
- RFPL1S (RFPL1 antisense RNA 1)
- GCG (glucagon)
- DEFA5 (defensin alpha 5)
- RPS2 (ribosomal protein S2)
- EIF3H (eukaryotic translation initiation factor 3 subunit H)
- ATP5F1A (ATP synthase F1 subunit alpha)
- MAML3 (mastermind like transcriptional coactivator 3)
- ZNF22 (zinc finger protein 22)
- LRRC19 (leucine rich repeat containing 19)
- TYMS (thymidylate synthetase)
- KIR3DL1 (killer cell immunoglobulin like receptor, three Ig domains and long cytoplasmic tail 1)
- RPL24 (ribosomal protein L24)
- CATSPERZ (catsper channel auxiliary subunit zeta)
- PABPC4 (poly(A) binding protein cytoplasmic 4)
- USH1C (USH1 protein network component harmonin)
- GPR3 (G protein-coupled receptor 3)
- ADAMTS6 (ADAM metallopeptidase with thrombospondin type 1 motif 6)
- NARS2 (asparaginyl-tRNA synthetase 2, mitochondrial)
- RPL38 (ribosomal protein L38)
- XIC (X chromosome inactivation center)
- ATP5F1E (ATP synthase F1 subunit epsilon)
- AAK1 (AP2 associated kinase 1)
- IFNA21 (interferon alpha 21)
- IL1RAPL2 (interleukin 1 receptor accessory protein like 2)
- RPL17 (ribosomal protein L17)
- TAS2R3 (taste 2 receptor member 3)
- CHGB (chromogranin B)
- GLB1L (galactosidase beta 1 like)
- POM121L2 (POM121 transmembrane nucleoporin like 2)
- CTNNA2 (catenin alpha 2)
- A4GNT (alpha-1,4-N-acetylglucosaminyltransferase)
- VPS50 (VPS50 subunit of EARP/GARPII complex)
- RBM4 (RNA binding motif protein 4)
- RPS4X (ribosomal protein S4 X-linked)
- CCDC177 (coiled-coil domain containing 177)
- SLCO1A2 (solute carrier organic anion transporter family member 1A2)
- DLGAP2 (DLG associated protein 2)
- OR10H3 (olfactory receptor family 10 subfamily H member 3)
- NME1 (NME/NM23 nucleoside diphosphate kinase 1)
- MED31 (mediator complex subunit 31)
- NDUFAF5 (NADH:ubiquinone oxidoreductase complex assembly factor 5)
- OGG1 (8-oxoguanine DNA glycosylase)
- REG3A (regenerating family member 3 alpha)
- ARPP21 (cAMP regulated phosphoprotein 21)
- OR7A10 (olfactory receptor family 7 subfamily A member 10)
- TMSB10 (thymosin beta 10)
- TTC31 (tetratricopeptide repeat domain 31)
- CDH12 (cadherin 12)
- SLC19A4P (solute carrier family 19 member 4, pseudogene)
- RBM23 (RNA binding motif protein 23)
- MAPRE2 (microtubule associated protein RP/EB family member 2)
- RPLP2 (ribosomal protein lateral stalk subunit P2)
- PPP2R3A (protein phosphatase 2 regulatory subunit B''alpha)
- RPLP1 (ribosomal protein lateral stalk subunit P1)
- B2M (beta-2-microglobulin)
- RPL18 (ribosomal protein L18)
- UBQLN3 (ubiquilin 3)
- CHRNA1 (cholinergic receptor nicotinic alpha 1 subunit)
- RPL5 (ribosomal protein L5)
- RPS13 (ribosomal protein S13)
- GABRB1 (gamma-aminobutyric acid type A receptor subunit beta1)
- NMBR (neuromedin B receptor)
- IMPDH2 (inosine monophosphate dehydrogenase 2)
- MOBP (myelin associated oligodendrocyte basic protein)
- ATP5IF1 (ATP synthase inhibitory factor subunit 1)
- NAA11 (N-alpha-acetyltransferase 11, NatA catalytic subunit)
- MLH1 (mutL homolog 1)
- RPL12 (ribosomal protein L12)
- ATXN8OS (ATXN8 opposite strand lncRNA)
- C11orf21 (chromosome 11 open reading frame 21)
- SLC18A1 (solute carrier family 18 member A1)
- MRPS28 (mitochondrial ribosomal protein S28)
- TAS2R1 (taste 2 receptor member 1)
- GML (glycosylphosphatidylinositol anchored molecule like)
- SLC25A3 (solute carrier family 25 member 3)
- COX10 (cytochrome c oxidase assembly factor heme A:farnesyltransferase COX10)
- NALF1 (NALCN channel auxiliary factor 1)
- PCDHGB5 (protocadherin gamma subfamily B, 5)
- PARP6 (poly(ADP-ribose) polymerase family member 6)
- OXA1L (OXA1L mitochondrial inner membrane insertase)
- RPL34 (ribosomal protein L34)
- RPS20 (ribosomal protein S20)
- C1orf105 (chromosome 1 open reading frame 105)
- RPL39 (ribosomal protein L39)
- CSRNP3 (cysteine and serine rich nuclear protein 3)
- DDX21 (DExD-box helicase 21)
- LINC00652 (long independently transcribed non-coding RNA 652)
- NFASC (neurofascin)
- SHANK2 (SH3 and multiple ankyrin repeat domains 2)
- TAS2R16 (taste 2 receptor member 16)
- CETN1 (centrin 1)
- MC4R (melanocortin 4 receptor)
- MYOD1 (myogenic differentiation 1)
- CA3 (carbonic anhydrase 3)
- AMZ2 (archaelysin family metallopeptidase 2)

Gene set: BRD-K90660470
